Goserelin (acetate)_SW 1271
Homo sapiens, Harmonizome dataset Tahoe Therapeutics Tahoe 100M Perturbation Atlas

Goserelin (acetate) perturbation in SW 1271 cell line (Tahoe Therapeutics)

Set type: drug perturbation
Association: gene-drug perturbation associations by differential expression of gene following drug perturbation
Measurement: gene expression by RNA-seq

Increased expression (100):
- TPT1 (tumor protein, translationally-controlled 1)
- HSPA5 (heat shock protein family A (Hsp70) member 5)
- ASPH (aspartate beta-hydroxylase)
- ANGPTL4 (angiopoietin like 4)
- HSP90AB1 (heat shock protein 90 alpha family class B member 1)
- GPC5 (glypican 5)
- BMPR2 (bone morphogenetic protein receptor type 2)
- ITGA2 (integrin subunit alpha 2)
- MAP1B (microtubule associated protein 1B)
- AKAP12 (A-kinase anchoring protein 12)
- LDHA (lactate dehydrogenase A)
- HIVEP2 (HIVEP zinc finger 2)
- SLC2A3 (solute carrier family 2 member 3)
- HSP90B1 (heat shock protein 90 beta family member 1)
- SLC38A2 (solute carrier family 38 member 2)
- HNRNPH1 (heterogeneous nuclear ribonucleoprotein H1)
- SERINC1 (serine incorporator 1)
- MAP4K4 (mitogen-activated protein kinase kinase kinase kinase 4)
- TAPBP (TAP binding protein)
- ATM (ATM serine/threonine kinase)
- MMP10 (matrix metallopeptidase 10)
- TMCC1 (transmembrane and coiled-coil domain family 1)
- RPL26 (ribosomal protein L26)
- TMF1 (TATA element modulatory factor 1)
- FBXL7 (F-box and leucine rich repeat protein 7)
- SCD (stearoyl-CoA desaturase)
- KMT2C (lysine methyltransferase 2C)
- GOLGB1 (golgin B1)
- YWHAB (tyrosine 3-monooxygenase/tryptophan 5-monooxygenase activation protein beta)
- ROCK2 (Rho associated coiled-coil containing protein kinase 2)
- DCBLD2 (discoidin, CUB and LCCL domain containing 2)
- INTS6 (integrator complex subunit 6)
- HNRNPU (heterogeneous nuclear ribonucleoprotein U)
- HSPA8 (heat shock protein family A (Hsp70) member 8)
- PRR16 (proline rich 16)
- TTC3 (tetratricopeptide repeat domain 3)
- HLA-B (major histocompatibility complex, class I, B)
- PYGL (glycogen phosphorylase L)
- MARCHF4 (membrane associated ring-CH-type finger 4)
- AHNAK2 (AHNAK nucleoprotein 2)
- BCAR3 (BCAR3 adaptor protein, NSP family member)
- ENO1 (enolase 1)
- GLS2 (glutaminase 2)
- PACS1 (phosphofurin acidic cluster sorting protein 1)
- SEMA3C (semaphorin 3C)
- LMNA (lamin A/C)
- LOC102724023 (glutamine amidotransferase class 1 domain containing 3B)
- JAK1 (Janus kinase 1)
- IQCJ-SCHIP1 (IQCJ-SCHIP1 readthrough)
- ZMYND8 (zinc finger MYND-type containing 8)
- EHBP1 (EH domain binding protein 1)
- SATB2 (SATB homeobox 2)
- PNRC1 (proline rich nuclear receptor coactivator 1)
- MAP3K20 (mitogen-activated protein kinase kinase kinase 20)
- DST (dystonin)
- NFE2L1 (NFE2 like bZIP transcription factor 1)
- BICD1 (BICD cargo adaptor 1)
- AKAP9 (A-kinase anchoring protein 9)
- BMP6 (bone morphogenetic protein 6)
- RC3H2 (ring finger and CCCH-type domains 2)
- ACTG1 (actin gamma 1)
- NEK7 (NIMA related kinase 7)
- CD2AP (CD2 associated protein)
- RNF217 (ring finger protein 217)
- ATXN1 (ataxin 1)
- FYTTD1 (forty-two-three domain containing 1)
- MYO9A (myosin IXA)
- KIAA0319L (KIAA0319 like)
- RPS21 (ribosomal protein S21)
- TIMP1 (TIMP metallopeptidase inhibitor 1)
- PSEN1 (presenilin 1)
- PDGFA (platelet derived growth factor subunit A)
- EP400 (E1A binding protein p400)
- CFLAR (CASP8 and FADD like apoptosis regulator)
- DDX5 (DEAD-box helicase 5)
- TMEM245 (transmembrane protein 245)
- NBEA (neurobeachin)
- RPS27A (ribosomal protein S27a)
- ANKIB1 (ankyrin repeat and IBR domain containing 1)
- ALCAM (activated leukocyte cell adhesion molecule)
- EIF1 (eukaryotic translation initiation factor 1)
- NCK1 (NCK adaptor protein 1)
- RERE (arginine-glutamic acid dipeptide repeats)
- ZBTB1 (zinc finger and BTB domain containing 1)
- SUPT6H (SPT6 homolog, histone chaperone and transcription elongation factor)
- PARP14 (poly(ADP-ribose) polymerase family member 14)
- JUN (Jun proto-oncogene, AP-1 transcription factor subunit)
- RAPH1 (Ras association (RalGDS/AF-6) and pleckstrin homology domains 1)
- FCHO2 (FCH and mu domain containing endocytic adaptor 2)
- SEMA3A (semaphorin 3A)
- UBC (ubiquitin C)
- ANKRD11 (ankyrin repeat domain 11)
- TXNIP (thioredoxin interacting protein)
- ZNF75D (zinc finger protein 75D)
- PTPN14 (protein tyrosine phosphatase non-receptor type 14)
- ABL2 (ABL proto-oncogene 2, non-receptor tyrosine kinase)
- CAVIN1 (caveolae associated protein 1)
- SRRM2 (serine/arginine repetitive matrix 2)
- RAB1A (RAB1A, member RAS oncogene family)
- VOPP1 (VOPP1 WW domain binding protein)

Decreased expression (100):
ZC3HAV1, GAPDH, TAS2R14, AKAP13, RBM39, SAMD4A, FMNL2, IGF1R, NAMPT, CD44, IL6ST, MCTP1, PHLDB2, DPYD, TRA2A, RAD51B, TANC2, ZNF292, ANKRD28, ITPR2, CBFA2T2, HELZ, DTNA, SPAG9, RBPJ,
ANKRD17, ESYT2, AHCTF1, DERA, TBC1D8, CWF19L2, MTHFD1L, TRPC4AP, RABGAP1, MIS18BP1, YBX3, WNK1, ERBIN, EGR1, LAMA5, RAB6A, SMYD3, PCNX4, NR1D2, RALY, YAP1, PHF21A, RIGI, USP15, NAV2,
RABGEF1, RAB7A, NF1, WAC, ADNP, SNX13, NUP58, CLIC4, GPHN, USP34, KCMF1, IFRD1, TNRC6B, SREK1, OXSR1, NCOR1, ZMYM2, PSMD14, PBX3, NPAT, TEAD1, XPO1, NCEH1, PIBF1, TSC22D2,
ADAM10, PER1, ABL1, DLG1, CDKAL1, TRIO, TPX2, BIRC6, MED17, PITPNC1, RDX, IGF2BP3, SMAD3, TOP2A, STAG2, PALM2AKAP2, UBP1, FNDC3A, ATP1B3, SETD5, CEP250, EMSY, PCCA, CCDC91, PCNX1
